Organism: Mus musculus
Source: Enrichr library TF Perturbations Followed by Expression
Set type: genes differentially expressed after knockdown, knockout, mutation or overexpression of the named gene
Resource: http://www.ncbi.nlm.nih.gov/geo/

Up-regulated or higher (170):
Abtb2, Acadl, Ackr1, Actn2, Adgrd1, Afap1l1, Aga, Ank1, Ankrd6, Armc7, Atosa, Atp2b3, B3gnt2, Bbs9, Bcl2, Bend5, Bmper, C8g, Cachd1, Ccser1, Cd302, Cdc50b, Cep78, Chd7, Clybl,
Cntn3, Cntn4, Cntnap4, Col4a1, Col4a2, Cpne6, Crispld2, Csgalnact2, Ctso, Ddx4, Disp3, Dusp11, Dusp4, En2, Exoc3l, Fads1, Fbxl21, Flrt3, Focad, G0s2, Galnt18, Gnb1l, Gpc6, Gpr6, Gtf3a,
Haus1, Id1, Ier3, Igf2bp2, Ippk, Itgb7, Jpt2, Jun, Kank1, Kank4, Kifc3, Krt12, Lbr, Ldlrad3, Lekr1, Lgi2, Lhfpl6, Lmo1, Lonrf1, Lrp12, Lrp1b, Lrrc1, Lrrc4, Lrrtm1, Lsamp,
Lxn, Ly96, Mab21l1, Map2, Map3k20, Mlph, Mpped2, Mre11a, Mtmr7, Myrip, Nova1, Npc1l1, Nrsn1, Nup37, Ovgp1, Parp8, Pbx3, Pcbd1, Pcdh11x, Pcdh7, Pcdh8, Pced1b, Pdcd11, Pde1b, Perp,
Pfas, Pgm1, Pgm3, Piwil2, Plaat1, Plekha8, Plppr5, Pls1, Pnck, Pnma2, Ppp2r2b, Prom1, Rab39b, Rab4a, Rai2, Ralyl, Ramp1, Rbfox1, Rbm3, Retsat, Rhob, Rhobtb1, Rimbp3, Rnf182, Rnpc3,
RPS4XP3, Rras2, Rtl5, Sack1d, Sash1, Scamp1, Sdk1, Sdsl, Sec24d, Serac1, Sgce, Sh3gl3, Shisa2, Sipa1l2, Skp2, Slc22a23, Slc24a3, Slc6a7, Smad2, Smad3, Snord104, Spag1, Sparcl1, Spsb4, St6galnac5,
St8sia2, Stxbp5l, Sulf2, Szrd1, Tac4, Tango6, Tdp1, Tgfbr3, Thap3, Tmem123, Tpd52l1, Triap1, Tunar, Txndc16, Unc5b, Wipf1, Yy2, Zbtb16, ZNF483, Znrf3

Down-regulated or lower (273):
Abcg2, Ablim3, Ackr4, Adamts4, Adamts1, Adap1, Adcy8, Adcyap1, Adgra1, Adgrb2, Adgrl1, Adipor2, Afp, Ago4, Agrn, Ahnak2, Alpk2, Amz1, Angel1, Ankrd34b, Aplp1, Apoa2, Arhgap6, Arl4c, Asb4,
Atp2a3, Atp7a, Bend3, Bmal1, Bmp8a, Bscl2, Cacnb1, Carmil3, Carns1, Ccdc146, Cd151, Cd200, Cd99l2, Cdca7l, Cdca8, Cdh11, Cdk20, Cdkl1, Cdkn1a, Chd3, Chic2, Chrd, Ckap4, CKMT1A, Cnih2,
Coch, Comtd1, Cox4i2, Cox6b2, Cpne9, Crlf1, Crygs, Ctif, Cyp2s1, Dact1, Dgki, Dhrs11, Dsel, Eaf2, Emilin2, Endou, Ephx2, Eva1c, F2r, Fabp7, Fahd1, Fam193a, Fam78b, Fbxl18, Fbxo17,
Fhit, Fhl2, Fkbp1b, Fndc4, Foxp4, Foxs1, Fxyd4, Fxyd7, Gabra4, Gask1b, Gatd1, Gchfr, Gipc2, Gng3, Gpat2, Gpr26, Gprin2, Gpx7, Grk5, H2bc4, H4c2, H4c3, Hfe, Hnmt, Hrh3,
Hspb1, Igfbp6, Ikzf4, Ints11, Itga3, Kazald1, Kdm6b, Khdrbs3, Klf7, Klhl13, Krt1, Krt32, Laptm4a, Ldha, Ldoc1, Lgals3, Lhfpl5, Tbx1, Lmcd1, Lnx1, Lrfn4, Lrp10, Ly6e, Macrod1, Malat1,
Gckr, Mapk4, Mcam, Mctp1, Mdfi, Med16, Mir138-2, Mlf2, Mroh2a, Mrps26, Msh6, Mtrr, Muc15, Myadml2, Mybphl, Myo16, Nadsyn1, Ndp, Ndrg2, Necab2, Nectin2, Nhlh2, Nhsl2, Nipsnap3b, Nlrp10,
Npr2, Nqo2, Nr1h2, Ntrk2, Nudt1, Olig1, Oma1, Orai1, Otoa, Pacrgl, Pak4, Parvb, Pcbp4, Pcdh19, Pcdha10, Pcdhb15, Pcp4l1, Pcsk7, Pgm2l1, Phlda3, Pkp2, Plcd3, Plcxd3, Pmel, Podxl2,
Ppm1j, Ppp1r18, Prkcd, Ptpn4, Ptprn, Qser1, Rab26, Rab34, Rab37, Rabggta, Rcn2, Reep3, Relb, Relt, Ret, Rflnb, Rhov, Rimkla, Rnd1, Rnf112, Rnf168, Rph3a, Rps6ka6, Rtel1, Rtn3,
Samd12, Scin, Sec14l2, Selenop, Sertad4, Sertm1, Sf3a3, Sh2d5, Shisa4, Slc10a3, Slc16a6, Slc16a7, Slc29a3, Slc2a6, Slc39a5, Slc41a2, Slc46a1, Slc4a2, Slc6a1, Slco5a1, Slitrk2, Slitrk5, Smpdl3a, Snta1, Snx7,
Sobp, Sowahc, Sox11, Spa17, Sparc, St8sia3, Sumf1, Syce1, Sycp1, Sycp3, Tbc1d16, Tbl1x, Th, Tle5, Tmem116, Tmem132d, Tmem191, Tmem97, Tmtc1, Tnfrsf12a, Tnnc1, Tns2, Tor4a, Tpo, Trim68,
Trmt10a, Trpv2, Tshb, Tspan17, Tspo, Tubb2b, Tubb3, Tubb4a, Ube2t, Uchl1, Unc119, Ung, Vars1, Vasp, Vcl, Vsig8, Whamm, Wnt16, Wwtr1, Zc3h18, Zcchc12, Zfp90, Zic1

Gene list: MECP2 KO MOUSE GSE8720 CREEDSID GENE 2417
Study: GSE8720
